LJP005 HS578T 24H-CGP-60474-0.12
Homo sapiens, Enrichr library LINCS L1000 Chem Pert

Set type: genes differentially expressed after treatment with a drug or compound
Resource: https://clue.io/

Up-regulated or higher (111):
ABCG2 ACKR1 ACKR3 ADH1B AGT AKAP12 ANKRD10 AQP1 ARAP2 ASPN BHLHE41 CA12 CALB1 CCL8 CCN2 CD9 CDK5R1 CFD COL11A1 COL6A1 CST3 CTSZ CXCL8 CYBRD1 CYFIP2
DEFA4 EFEMP1 EGR1 ELANE ENO2 EPCAM EPHA3 ERBB4 ESR1 ESRP2 ETNPPL EXPH5 F2R F2RL1 F5 FABP4 FASTKD5 FBLN1 FHL1 FKBP14 FUCA1 GAD1 GOLGA8A GPX3 GRB14
GSTM3 GUCY1B1 HBB HMGA2 HMGCS2 HMOX1 HSD11B1 IFRD2 IGKC IL6ST ISG15 KLF9 KYNU LRRC17 LTBP1 MAOA MDFIC MFAP3L MFAP5 MT1F MYO5C NOS3 NQO1 PAX6 PIK3R1
PILRB PRKACB RAB4A REEP5 RHOB RLIG1 RNASET2 RRAGD SCGB2A2 SCUBE2 SELENOP SERPINF1 SFRP4 SH3YL1 SLC1A3 SLC25A14 SOD2 SORL1 SOX17 SPARCL1 SPON1 STC1 TBC1D9 TENT5A TIAM1
TKTL1 TNC TPD52 TPSAB1 TPSB2 TSPAN1 TTC3 TYROBP WT1 XIST ZNF91

Down-regulated or lower (91):
- TYMS (thymidylate synthetase)
- PACSIN2 (protein kinase C and casein kinase substrate in neurons 2)
- PSPH (phosphoserine phosphatase)
- SERPINB9 (serpin family B member 9)
- DLK1 (delta like non-canonical Notch ligand 1)
- TLE4 (TLE family member 4, transcriptional corepressor)
- KCNK3 (potassium two pore domain channel subfamily K member 3)
- EIF4EBP1 (eukaryotic translation initiation factor 4E binding protein 1)
- ACLY (ATP citrate lyase)
- DDIT4 (DNA damage inducible transcript 4)
- HSPA8 (heat shock protein family A (Hsp70) member 8)
- RPS11 (ribosomal protein S11)
- BEX1 (brain expressed X-linked 1)
- EFS (embryonal Fyn-associated substrate)
- LASP1 (LIM and SH3 protein 1)
- KRT81 (keratin 81)
- TUBB2A (tubulin beta 2A class IIa)
- PSMD3 (proteasome 26S subunit, non-ATPase 3)
- BLVRA (biliverdin reductase A)
- LDLR (low density lipoprotein receptor)
- NPTX2 (neuronal pentraxin 2)
- GRB10 (growth factor receptor bound protein 10)
- XPO7 (exportin 7)
- FSCN1 (fascin actin-bundling protein 1)
- COA3 (cytochrome c oxidase assembly factor 3)
- MACF1 (microtubule actin crosslinking factor 1)
- MAFF (MAF bZIP transcription factor F)
- FADS1 (fatty acid desaturase 1)
- FGG (fibrinogen gamma chain)
- MCM5 (minichromosome maintenance complex component 5)
- G3BP1 (G3BP stress granule assembly factor 1)
- SMC4 (structural maintenance of chromosomes 4)
- ADGRG2 (adhesion G protein-coupled receptor G2)
- IGFBP6 (insulin like growth factor binding protein 6)
- CDC25B (cell division cycle 25B)
- RTCB (RNA 2',3'-cyclic phosphate and 5'-OH ligase)
- EIF1AY (eukaryotic translation initiation factor 1A Y-linked)
- MED24 (mediator complex subunit 24)
- KIFBP (kinesin family binding protein)
- ASNS (asparagine synthetase (glutamine-hydrolyzing))
- EIF3D (eukaryotic translation initiation factor 3 subunit D)
- MRPS16 (mitochondrial ribosomal protein S16)
- FSTL1 (follistatin like 1)
- BNIP3 (BCL2 interacting protein 3)
- GABRP (gamma-aminobutyric acid type A receptor subunit pi)
- YBX3 (Y-box binding protein 3)
- PHB1 (prohibitin 1)
- TUBB (tubulin beta class I)
- RBPMS (RNA binding protein, mRNA processing factor)
- STUB1 (STIP1 homology and U-box containing protein 1)
- GGA1 (golgi associated, gamma adaptin ear containing, ARF binding protein 1)
- CTBP2 (C-terminal binding protein 2)
- SKIC2 (SKI2 subunit of superkiller complex)
- ID1 (inhibitor of DNA binding 1)
- TUBA1A (tubulin alpha 1a)
- FCGBP (Fc gamma binding protein)
- PNMA2 (PNMA family member 2)
- LAMB1 (laminin subunit beta 1)
- CCNB2 (cyclin B2)
- TXLNA (taxilin alpha)
- TUBB4B (tubulin beta 4B class IVb)
- GTPBP8 (GTP binding protein 8)
- BLMH (bleomycin hydrolase)
- ATF4 (activating transcription factor 4)
- STMN1 (stathmin 1)
- BICC1 (BicC family RNA binding protein 1)
- H1-0 (H1.0 linker histone)
- FGFR2 (fibroblast growth factor receptor 2)
- RPS4Y1 (ribosomal protein S4 Y-linked 1)
- MTHFD2 (methylenetetrahydrofolate dehydrogenase (NADP+ dependent) 2, methenyltetrahydrofolate cyclohydrolase)
- MICALL1 (MICAL like 1)
- KIF20A (kinesin family member 20A)
- MSMB (microseminoprotein beta)
- SPINK1 (serine peptidase inhibitor Kazal type 1)
- HK1 (hexokinase 1)
- TIMM17B (translocase of inner mitochondrial membrane 17B)
- TUBB3 (tubulin beta 3 class III)
- GLRX (glutaredoxin)
- HOXA10 (homeobox A10)
- TARS1 (threonyl-tRNA synthetase 1)
- PSMG1 (proteasome assembly chaperone 1)
- CCND2 (cyclin D2)
- AOPEP (aminopeptidase O (putative))
- ANPEP (alanyl aminopeptidase, membrane)
- CMAHP (cytidine monophospho-N-acetylneuraminic acid hydroxylase, pseudogene)
- CDC20 (cell division cycle 20)
- FZD7 (frizzled class receptor 7)
- PCNA (proliferating cell nuclear antigen)
- DDX3Y (DEAD-box helicase 3 Y-linked)
- CEACAM6 (CEA cell adhesion molecule 6)
- HMGCS1 (3-hydroxy-3-methylglutaryl-CoA synthase 1)
